KBTBD6
Homo sapiens, CM4AI KOLF21J CRISPRi Gene Perturbation Atlas, Harmonizome

Up-regulated genes (278):
ABCG5 ABHD1 ABHD12 ACAA1 ACSS1 ADAMDEC1 ADCY10 AGBL1 ALDH3B1 ALPK2 ANGPTL4 ANKRD61 APOBEC1 APOBEC3A APOBEC3C APOL1 ASB15 ASB9 ASCL3 ASZ1 ATP6V0C AURKC B3GALNT1 BCL2L15 BEX3
BMX BRINP3 BSN BTG4 BTN3A3 BTNL8 C10orf53 C11orf86 C2orf78 C4BPB C4orf50 C5AR2 C6orf163 C9orf152 CACNA2D4 CACNG3 CARS1 CBX8 CCDC8 CCDC80 CD248 CD3G CD63 CD8A CDH10
CDH22 CDSN CERS3 CFAP119 CFAP141 CFAP45 CFHR3 CHP2 CIB4 CKM CLCA1 CLPSL1 CLUL1 COMMD4 COX7C CPB2 CPHXL2 CSN2 CSNK2A2IP CT55 CYP2B6 DCAF12L2 DGLUCY DMXL1 DNAAF19
DNAH8 DNAJB13 DPH2 DPM1 DSG3 EIF3A EIF4E1B ELAVL4 EMP1 EPHA10 EPHA5 ERN2 EVI2A EVPL FAIM2 FAM114A1 FAM131C FAM186B FANK1 FBH1 FBXW2 FBXW5 FCMR FGF22 FOSB
FOXG1 FPR3 FSTL4 FZD1 FZD9 GATA6 GBA3 GCGR GCKR GDF9 GGN GIPC3 GOLGA8R GPR83 GSTCD GTPBP4 GUF1 GYPA H1-8 H2AC21 H3-7 HHEX HSD3B7 HTR4 HYAL4
ICAM4 IGF2 IGFL3 IL17C IL19 IL9R ING5 KAZALD1 KCNJ1 KDM5C KLF2 KLHL42 KLK11 LDB3 LDHAL6A LDHC LDLRAD2 LMO1 LOC124901449 LOC124904942 LPO LRRC24 LVRN LY6H MACO1
MAP1LC3C MAPK15 MATR3 MCHR1 MECOM MEIS1 MMP12 MRLN MTTP MUC15 MYOCOS NAA25 NFAM1 NHLH1 NLRP2 NOBOX NOXA1 NTNG2 NUDT1 NUTM2D OR52A5 OR52K1 OR6B1 OTX1 P2RX3
P2RY8 PAQR4 PAXBP1 PCDHAC2 PCDHB4 PDCD1 PDZRN4 PEBP4 PENK PGA3 PHF13 PHLDB2 PIP4K2B PLAAT4 PLCD1 PLEK2 PLEKHG7 PNPLA2 POFUT2 POLE PON1 POSTN POU3F4 PPM1M PPP2R3A
PRDM4 PRKX PRSS22 PSMC2 PSMD2 PSPH PTK6 QRFP RAB21 RAMP3 RASD1 RCOR1 RFPL3 RIMBP2 RNF222 RRH RSPO3 RUFY4 SERPINB3 SFXN3 SHD SIGLEC1 SLC22A13 SLC25A31 SLC26A9
SLC2A2 SLC4A1 SLC6A13 SMCO3 SOST SPATA31G1 SPI1 SPINK1 SPINT3 SPMAP2 STAMBP STING1 STRN4 SYCP1 TAF1L TARBP1 TAS1R1 TBX22 TEKT5 TFPI TIA1 TIMM8A TIPARP TMEM154 TMEM273
TMEM95 TMIE TMPRSS11D TMPRSS7 TPPP3 TPRX1 TPTE TREX2 TRPC5OS TRPM1 TSNARE1 TTLL13 TUBB8 UBAC1 UBE2I UNC13D UPB1 USH1G VCX3A VTCN1 WFDC6 ZBTB16 ZFYVE1 ZGLP1 ZMYND19
ZNF541 ZNF578 ZNF777
